Set: Analysing Genotype Swine Orf3 GSE147129 1
Species: Homo sapiens
Database: Enrichr library RNAseq Automatic GEO Signatures Human
Study: GSE147129
Set type: genes differentially expressed between conditions of a GEO RNA-seq study

Up-regulated or higher (250):
ABCA10, AC006486.9, AC026348.1, AC083899.1, AC092798.2, AC108059.4, AC243790.1, ACADL, ADCY2, AGAP13P, AL161905.1, ANKRD20A1, ANKRD20A4P, ANKRD45, ANXA2R, AP003068.18, ASS1P2, ATP5F1AP10, BNIP3P11, BORCS8, BP-2171C21.5, C1QTNF3-AMACR, C1QTNF8, C4orf17, CATSPER3,
CBX5P1, CCDC27, CCDC7, CCNQ, CDK4P1, CHMP1A, CHMP6, CKS1B, CLEC1B, CLEC4A, CLEC7A, CRX, CSF1R, CTAGE8, CTC-250P20.1, CTC-432M15.3, CTD-2207O23.12, CTD-2521M24.4, CTD-2535L24.2, CTD-3074O7.11, CTNS, CTRC, CYP3A7-CYP3A51P, DGKQ, EBP,
EFCAB10, EHD1, EIF4BP5, ELP5, FAM161A, FBXL8, FLAD1, FLG2, FMC1-LUC7L2, FPR3, GALNT15, GCSAML, GCSHP5, GET3, GIPR, GNL3LP1, GNLY, GOLGA2P11, GPR137, GREM1, GS1-124K5.10, GUSBP4, H4C10P, HAVCR2, HEPN1,
HMG20B, IGFL2, IL27RA, IL33R, IMPDH1P4, INSL6, IQCN, IZUMO1, JAGN1, KCNC4, KCNS2, KCNT1, KLHL10, KLRB1, KNDC1, LDB3, LDLRAD2, LEKR1, LGALS7B, LIN28A, LPAR3, LRRC2, LXN, MAMDC2, MCCD1,
MCM2, MGAT5B, MICD, MICE, MID1, MRPL37P1, MSANTD3-TMEFF1, MUL1, MYOM1, NEURL2, NPM1P39, NUP85, OR2A4, OR7E14P, P2RX5-TAX1BP3, PACC1, PCDH15, PDLIM2, PEAR1, PGLYRP2, PHTF1, PLA2G4B, PLN, POM121L9P, PPT2-EGFL8,
PRAM1, PRDX3P2, PRR27, PRSS8, PSTPIP2, PTCHD3P1, PTPRC, PXMP4, RAB43P1, RADIL, RBM17P2, RBMS3, REC114, REP15, RFTN1P1, RFTN2, RIMBP3, RNASE10, RNASEK-C17orf49, RNF135, RNF152, RP11-100G15.12, RP11-123C21.2, RP11-123K3.4, RP11-204K16.1,
RP11-226E21.4, RP11-234A1.1, RP11-261B23.1, RP11-271C24.3, RP11-329J18.4, RP11-333E13.2, RP11-344E13.1, RP11-382D8.5, RP11-386I23.1, RP11-43P8.2, RP11-456P18.2, RP11-477E3.2, RP11-507M3.1, RP11-529H22.1, RP11-537E18.1, RP11-561B11.2, RP11-574F21.3, RP11-619A10.1, RP11-651P23.4, RP11-831F12.3, RP13-15M17.1, RP5-1063M23.3, RPL21P75, RPL7AP60, RPSAP36,
SACK1E, SAMD14, SEBOX, SF3A3P1, SGK3, SH3GL1P1, SHANK3, SHOX, SHPK, SLC19A1, SLC25A5P8, SLC26A5, SLC30A4, SLC38A6, SLC5A4, SLC66A1, SLITRK4, SLX1B, SMG1P4, SMG1P5, SMIM11B, SMIM31, SNAI1, SNRNP25, SRPX2,
STAMBPL1, STMND1, SUSD3, TAS2R13, TBC1D27P, TCF19, TCTN1, TECTB, TFCP2L1, TGFB3, TK1, TNIP3, TNNI3, TNNT2, TPTEP1, TREX1, TRMT61A, TRPV2, TTLL9, TUBGCP2, TXNRD2, UBE2F-SCLY, UCK1, UGT2B15, ULK2,
USP32P3, UTP23, VPS37D, VRTN, VSTM5, WFDC1, XCL2, XX-CR54.1, YRDCP2, ZC3H12B, ZFP37, ZMYM1, ZNF136, ZNF423, ZNF511-PRAP1, ZNF586, ZNF610, ZNF625-ZNF20, ZNF702P, ZNF709, ZNF718, ZNF74, ZNF774, ZNF841, ZNG1F

Down-regulated or lower (250):
AADACP1, AC004076.9, AC004980.10, AC008746.5, AC009022.1, AC009120.3, AC009336.19, AC010970.2, AC037459.4, AC112497.1, AC138517.6, AC145212.1, AC255361.1, ACADM, ADA2, ADD2, ADGRB3, ADIG, AF111168.1, AGAP10P, AKAP12, AKT3, AL513122.1, ANKRD1, AQP4,
ARMH1, ATP5MF-PTCD1, BLZF2P, C5AR1, CACHD1, CAMK2A, CAMK2B, CAMKV, CCN6, CCSAP, CEACAM19, CEBPD, CELF4, CEP290, CEP83, CHAC2, CHCHD10, CHMP4A, CHRM1, CITED4, COBL, COQ10B, CRACD, CREB5, CST9LP2,
CTAGE7P, CTC-451P13.1, CTD-2021K4.1, CTD-2192J16.17, CTD-2369P2.12, CTD-2623N2.3, CTXN1, CXCL8, CYP4F30P, DEDD2, DLGAP3, DNAJC2, DNAJC25-GNG10, DRC12, DUSP8, EEF1A1P11, EEF1A1P13, EEF1A1P19, EEF1A1P27, EEF1A1P6, EIF2S3B, EIF4A1P10, ENPP7P4, EPCAM, ESRRG,
EXTL1, FABP5P7, FAM153A, FBRS, FGF22, FIGNL2, FOXQ1, FSBP, FXN, GDF1, GOLGA5, GPR179, GPR21, GRIA2, GRID2IP, GS1-393G12.13, H1-10, H2BC12L, H3C12, HHLA2, HIGD1B, HIPK2, HLA-J, HLX, HNRNPA1L3,
HNRNPA3P6, HSD17B1P1, HSP90AB3P, HSPA1A, HSPB9, IGHV3-79, IMMP1L, INO80B-WBP1, ITGB1P1, IZUMO2, JPH4, KCNA2, KIF5C, KLRG1, KRT18P4, LCORL, LGALS14, LINGO1, LRRC4B, LRRC4C, LRRC55, LRRC70, LRRN1, LRRN2, LRRTM4,
MAP1A, MEIS3, MLIP, MME, MPHOSPH8, MRPL46, MSANTD1, MTRNR2L12, MYT1L, N4BP3, NACA4P, NDUFAF2, NDUFAF8, NDUFS5, NEFL, NEUROD6, NFKBIA, NFKBIZ, NLGN1, NOD2, NRXN1, OPTN, PAICSP1, PAPSS2, PCDH1,
PCDHA10, PCDHGC5, PCSK1N, PDHA1P1, PFDN4, PLA2G10, PLCG2, PLPPR4, POLR3DP1, POU3F3, PPIL4, PRKXP1, PYROXD2, RAB5A, RARRES2P2, RGPD5, RNF103-CHMP3, RP11-166B2.1, RP11-212D19.4, RP11-286N22.8, RP11-347C12.1, RP11-381E24.1, RP11-435I10.4, RP11-466H18.1, RP11-468E2.1,
RP11-548K23.11, RP11-565P22.6, RP11-574M7.1, RP11-583F2.1, RP11-632K20.2, RP11-759L5.2, RP11-762I7.5, RP11-80H5.5, RP11-849H4.2, RP11-864N7.2, RP11-887P2.3, RP11-894J14.5, RP4-669L17.8, RP5-1065J22.4, RPF1, RPL12P1, RPL12P38, RPL22, RPL23AP42, RPL27, RPL31P52, RPL36AL, RPLP0P6, RPS27, RPS3AP26,
SAP25, SCG2, SCN2B, SEPTIN14P19, SERPINB10, SERTAD4BP, SIK1, SLC35A5, SLC8A1, SLC8A2, SLITRK1, SMIM11, SNRPEP4, SNX4, SOCS2, SOX18, SOX4, SPP2, SPTB, SSBP3, STK26, SULT1A3, SWT1, SYCE2, SYF2,
TAF10, TAF15, TBX3, TECRP1, TENM2, TMA16, TMEFF1, TNFSF12-TNFSF13, TRAPPC8, TSPAN12, TSPOAP1, UBL3, VPS4B, WASH4P, XXBAC-B562F10.11, XXBAC-BPG116M5.17, ZBTB18, ZC3H12D, ZFP28, ZFPM1, ZNF302, ZNF580, ZNF865, ZP1, ZRSR2P1
